Gene list: CRCGN015_HEPG2_48H:P05
Species: Homo sapiens
Database: Harmonizome dataset Carcinogenome Chemical Perturbation Carcinogenicity Signatures
Description: doxorubicin 32.67 um perturbation at 48 h in HEPG2 (Carcinogenome)
Set type: small molecule perturbation
Association: gene-small molecule perturbation associations by differential expression of gene following small molecule perturbation
Measurement: gene expression by L1000 assay

Increased expression (1000):
CELA2B, CFAP69, CNGA1, C2CD2, TERT, CRYBA2, ICAM5, CRYBB1, ATP11B, CEBPD, MMP2, PPIL6, BMP10, PRSS16, KIAA0319, CSN1S1, HPCAL4, PTPRN, HSD17B1, RTL8A, ADAM30, PIK3CA, DRD1, KISS1, DRD5,
PRRG2, ENTREP2, GHRH, RPS6KA6, FRMPD4, IL25, MOCS1, CRYBA4, VTCN1, GPR132, NPY4R2, PARD6A, HYI, REM1, PRDM12, NIT1, MPIG6B, INS, GPR63, RHBDL1, SLC9A3, INA, APOL5, RAB43, GJA5,
WNT6, INSL5, KCNA1, SERPINI2, ANO2, INPP4B, CALY, GFRA4, OPRD1, ZNF415, IQSEC2, ZNG1A, CHAC1, SSTR3, S1PR5, RASL10A, HIGD1B, TMEM223, JHY, CYP17A1, KCNQ4, TRIM11, TP73, B3GALT5, CALHM2,
SEPTIN5, KCNJ5, PLCH2, CACNG2, ZFPM2, PRKCE, NYX, PIK3R5, EMX1, MSR1, SLC7A4, SRI, FFAR3, TRPM2, NHERF2, ABHD8, MTMR10, PNLIPRP1, BFSP1, PRDM9, OR10H3, HOXB8, GIPR, LILRB5, CEP15,
FAM90A1, SSTR4, INSRR, CHST4, CA7, HOXC5, KLK15, PNMA3, TSKS, PITX3, DRC11, KCNE1, HTR6, GRIK4, CACNG3, SLC2A4, CCNA1, CCRL2, SLC5A2, GPR162, IL12RB1, GCG, ADCYAP1, PAX1, GPRC5D,
CELA2A, PRSS50, PLA2G2F, KCNQ3, DGKQ, PDE1B, EFNA2, UPK1A, SARM1, PDYN, TMEM143, CCDC33, PTPRT, PGBD5, DPF1, DNAH6, A4GNT, KCNC4, INSM1, GNA15, DRD2, KCNH1, FOLR3, GPR173, JPH3,
ST8SIA3, OR3A3, FUT1, NR5A1, LFNG, PRLH, SIGLEC9, DGKB, NTSR1, SCN3B, CLDN14, GPRIN1, SCRT1, PRAMEF13, TRIM46, PNLIPRP2, DAGLA, LDOC1, PCLO, SEMA7A, HSF4, NXPH4, GUCY2F, TRHDE, SPEF1,
OR7A10, PDE6B, AVPR2, ACR, MMP23B, CACNA1E, CDC50B, KIR2DS2, TPSD1, RYR2, SLC1A7, SLC24A4, FRMD1, CAMK1D, PCDHB8, SLC4A3, KLK5, ST7L, GPR68, HSFX2, DOC2A, MAPK11, TRNAU1AP, PLEKHG5, AGTR2,
POU6F2, CHRM5, PITPNM3, HAND2, FGD2, PGP, TRIM13, KIR3DL1, CABP2, H2BC21, PACSIN3, TLL2, LBX1, DUSP28, ARHGAP22, GPC1, CRELD2, ADRA2B, HLA-DRA, FSCN2, TUSC3, DOC2B, MLLT1, E4F1, CASS4,
NXPH3, ATP8B3, DNAI4, UPK2, OPN1MW3, NMBR, GJA3, GPR85, IFNW1, PCDHB6, FABP6, GUCY1B1, TAB1, ACVRL1, ARHGEF9, VWA5A, BRS3, SLC34A1, CACNA1C, PRKCG, ETV2, GPR6, AJAP1, PARP8, OR10J1,
SYP, NOL3, GNAT1, OR3A1, HCN4, SH3TC2, PGM5, PCDHGA10, DUSP4, PLEKHH3, AP4M1, BTBD8, CABP1, NTRK1, KCNS3, AMHR2, NPHP1, PDE6A, TAGLN3, DNALI1, PDZD7, CAPN11, HROB, TMEM40, ATOH1,
RUNDC3A, TSNAXIP1, ANKRD37, NRGN, CAMKV, MOK, SPI1, CELA3B, H2AP, UCP1, CLDN8, PPP1R1A, NME5, TMEM231, TNNT1, NPFFR1, MSI1, GRM5, GJA4, HHLA1, CRYGA, NEK11, EPHB1, FKBP8, LHX3,
ARPIN-AP3S2, UNC13A, ADRB1, BARX1, GRPR, MRLN, TEF, FAABTP, VGLL1, TRPC6, CORT, SIGLEC8, AMPD1, PCDHGA11, SLC27A6, TAS2R3, LRRN2, LRRC49, RXFP3, FAAP20, BMP8B, TAAR5, EML1, TACR3, WNT7A,
TSPAN12, ASIC2, CRYGB, THSD4, MAGEC3, GP9, SCN2A, CALB2, BAIAP3, SLC22A13, GPR15, PRKG1, HRH3, GHSR, TREX2, OR3A2, GPR153, PPP1R13B, POU3F3, NTN3, ADAM29, NEUROG3, FEZF2, COQ8B, NALF1,
OTOR, RFX1, SCN4A, PRRG3, DYNC2H1, SYT13, PSPN, AGAP2, SLC8A2, SAMSN1, AANAT, GTPBP10, GPR25, BSN, H4C7, ANKS1B, KIAA1614, BEND5, ARL4C, NPVF, IFT140, AIPL1, GABRG3, PRMT8, MAP7,
C5AR2, MYO3A, PSORS1C1, FSHR, ATP2B3, LOC128966586, CHRM2, FOXB1, PYHIN1, EXOC6B, FNDC8, SPATA7, TULP2, ADGRF1, DUSP21, ZNHIT2, SIGLEC5, HTR1A, NTN1, RNF25, P2RX6, TSSK2, STON1-GTF2A1L, TREH, JMJD4,
STXBP5L, CHD6, NCR1, PRKN, RLN2, ST3GAL5, LOXL1, BEST2, LGALS13, PHF13, GSTT4, NOVA2, B3GALT1, FGF5, SOX21, ACTL6B, KCNB2, RERGL, NKX2-5, GDF10, RBPJL, DOT1L, CDH9, GLRA1, CRYBG2,
CCDC134, ADH1B, IAPP, KCNJ4, OR11A1, ZBTB3, LRAT, FOXH1, KCNIP2, CIBAR1, PGK2, H2BC17, DLGAP2, AK5, SLC5A4, GABRQ, TSSK1B, GUCA2B, KIF25, BFSP2, B3GNT4, TCP10L, OMP, CETN1, RAMP2,
ZNF350, DNAAF11, GCNT4, OR1A2, RUFY1, RAB40A, MUC1, TDRKH, OR2J3, KRT83, RAD21L1, ARRB2, CD200R1, ASIC4, CSDC2, IMPG1, THRB, PMFBP1, MGAM2, OCM2, ELMO3, KCNB1, IQSEC3, ABCA4, MS4A2,
BBS9, GRIK3, NFATC4, CLIC2, CINP, ZKSCAN4, TULP1, PCDHA10, SLC18A3, ERN1, TTC22, SYN1, PCDHGA1, TLR3, CCDC169-SOHLH2, KIR2DS4, RSPH14, ZNF175, DNM1, AMH, KIF17, GAGE1, KCNJ1, CELA3A, HEYL,
BRSK2, FRMPD1, CNKSR2, FAM246A, HTR3B, MLNR, RRAS, UGT1A8, GATA1, GJA9, NPBWR2, RDH5, SLC30A4, GRM7, CLUL1, FOXD3, ADRA1B, PDHA2, CCDC40, STYK1, NCR3, JCAD, HCRTR1, EFNB3, CLEC10A,
PTGIR, PAQR5, KANK3, MOGAT3, SEPTIN4, IL1B, CA5B, CACNA1B, ZNF215, CRX, TBX21, GHRHR, BET1L, OAZ3, PAOX, SHH, HSPB3, OVOL3, LARP6, POMC, COL19A1, NPR1, APOBR, KCNA10, NR2E3,
MROH7, GNAT2, HESX1, ARHGEF38, B3GALT4, PAPOLB, ARMCX1, MYO15A, HDHD5, SHCBP1L, IRF6, CHRM4, GNGT1, MAP3K20, OR1E1, NPTX2, IL22, TAS2R13, MSH4, PLSCR2, HTR1B, PDE4A, MS4A12, VWA7, LOC102725023,
FSD1, SHANK1, ST6GALNAC5, GPR32, ADCYAP1R1, NECAB2, LDHB, PAX7, CDK5R2, CTRC, UBE2L6, NRXN3, ALLC, MROH9, SEC14L4, NMUR1, LINC02210-CRHR1, RPL39L, VENTX, ELOA2, DNAI1, ATRNL1, BRME1, RAPGEF4, CD300A,
PRDM8, PRR36, USH2A, ADAM11, NRDE2, FGF23, TREM2, PALM, VSIG4, NUDT11, AQP8, MAPK4, ONECUT1, CRHR2, RFPL1, ECHDC3, USP29, CCDC71, CCT8L2, ACTL8, TEX30, TYW2, LIPE, FOXL1, EMC10,
MYO16, GFM1, CIAO3, IL1A, HOXD12, TEX12, CFAP43, TMPRSS3, ADGRB2, GABRA4, PAX4, SPMAP2, SOX18, SHB, AGPAT4, DENND2D, PDE12, SCAMP5, KLRF1, PLA2G1B, CFAP45, EHF, POU1F1, XCR1, ZNF749,
GJB5, RBP3, GHR, RNASE12, C3AR1, PRDM14, MYF5, POM121L2, COPS6, ZIM3, DLEC1, GLI2, EPS8L1, TLR7, KRT32, DGKI, TBCEL, CNNM2, PFKM, ZBED2, PTMS, GUCY2D, GABRB2, H2BC6, FBXL7,
OR2W1, KIF24, SYT5, CAMK4, GSC2, SLC22A14, ETV7, ANP32D, IFT56, TMSB15C, TEX13A, SIGLEC6, MEAK7, GK2, OR2C1, CALCR, KRTAP2-3, H2BC3, RAB36, TTYH1, OR10H2, GPR27, SLC18A1, HIC1, MYH4,
TMEM53, KIF26B, TRIM49B, RGL4, SIX6, LGALS12, GRK1, IFT27, THEMIS2, KCNC1, EGF, CLXN, LTC4S, CMKLR1, KLRC4, BNC1, COLQ, OTUD7B, NIPSNAP3B, DDO, ADAM18, MYH15, VPS50, TFPT, RARG,
ZNF154, SOX1, SPAM1, PLP2, MC5R, OR2H2, IL12A, NTNG2, DNAH7, CPLANE2, RADX, CYSLTR1, ENTPD3, KMT2D, PCDH11X, FSHB, KLK14, NFKBIL1, ACE, OR2F1, FKBPL, TNNT3, TMEM158, B3GALT2, ITGA8,
SLC22A2, FN3K, OR2H1, ZNF74, C8G, ZPBP, CD9, LIN7B, CSRNP3, DYRK1B, SEC14L5, HTR4, GLRA3, CACNA1F, PEX7, LDAF1, LRIT1, DHRS9, CDH20, H2BC11, SSBP2, KLRG1, HOXB1, CPA1, CAB39L,
IL12B, SPTBN2, RFX2, HTR2C, SLC22A17, ZNF688, SYN2, NHERF4, EMILIN2, DOK3, TSHZ2, KCNE2, CHRNA4, IL36R, EFHC2, PRR15L, PCDHGA9, COLEC10, DNAJC17, GBX1, ZNF80, OR12D3, TSPAN2, CLDN7, PRSS22,
AKAP5, PRICKLE3, WDR7, MAGEH1, PTGDR, CCL7, CCN5, ITIH1, CPTP, BCAT2, RAB6B, IL1RAPL2, MARCHF1, TRPC7, CLDN9, ZC4H2, MSTN, KCNQ2, RGS14, DIPK2B, ZNF701, CRHBP, CASR, CCDC121, SCRN3,
AP3B2, ZNF257, ARHGEF4, PHYHIP, DNAJC28, RAPSN, PBOV1, WNT11, SIRT4, GABRB3, GUCY1A1, KERA, PRKAR2B, LYZL6, NCS1, CATSPERH, MCHR1, ST8SIA2, CCDC177, DRD3, STAT4, BICDL1, CHRND, SYNGR4, AVPR1A,
CDADC1, NEUROG2, FCGR3B, SPICE1, CFAP46, MMRN2, NTSR2, NDUFAF5, CDX4, TPSAB1, TSC22D3, TRPC4, PF4V1, FCGR2B, LINC02854, TNFRSF8, MCTP1, MC4R, ARL15, CCDC87, PTK2B, TRPV5, NOTCH4, MOB3B, SPATA6L,
TEK, ZNF221, TCF7L1, SLIT3, CAMK2A, ANKRD2, GALNT8, RNF17, SNCB, BTG4, ADGRB1, GNGT2, LRTM1, TRAIP, POU4F3, MGAT4C, GBX2, ADCY2, CA4, CYP11B1, ACOXL, TM6SF1, RIBC2, ALX4, ZNF467,
APOBEC3G, GNG13, NGF, ZNF613, HAPLN2, RTL8C, PCDHB1, SPATA31A3, IFT54, BMP15, XRCC3, CCR3, GUCA1B, TMEM8B, EFCC1, NENF, STIMATE, KCND2, SNX7, KIAA0408, BRDT, NOX4, NDOR1, PPIAL4H, CD300C,
BZW2, OR1G1, BEGAIN, ATXN3L, MTMR7, KCNH6, PTPN6, CD8A, ARHGDIG, TREML2, CAMK2B, ZNF93, ASPN, SCN10A, GPR21, DNASE1, CD160, ADCY10, KCNG1, FGF14, DNAI7, TBX4, FBXO41, PEX5L, ANGPTL4,
NEB, CRMP1, KCNJ9, ALK, GNAL, ADAM2, ZNF214, KCNG2, APLP1, PTTG2, CHRNB4, ITIH4, BMP5, CLEC5A, MAGIX, IRF5, CYB5R2, ZBTB7B, RAPGEF3, CHRNA1, WRNIP1, CHRNG, LRFN3, PARP11, HOXA3,
TBX6, S1PR2, SNED1, POU3F4, ADAMTS8, S1PR1, CTBP2, RIMBP2, CLPS, ELMO1, GRK4, GAD2, MTNR1A, SMPDL3B, TSBP1, MAPK12, SMIM40, TNFSF11, SUSD4, CAPN9, ADAMTS7, PACS1, ETV3, PRKAR1B, CYP21A2

Decreased expression (1000):
RPS4Y1, ALDH1A1, RHOB, S100P, NFIL3, FASTKD5, APOH, APOA2, TARBP1, CEBPA, GDF15, PPP2R3C, CLTC, DDX5, ANXA5, EZH2, ZBTB11, YTHDC1, ETFB, SEC23A, ASCC3, ODAM, MAP4K4, SRP54, RNASE7,
HERPUD1, HMGA2, KHDC4, CASP7, PPM1D, RPS6KA3, NCOA4, AGMAT, AHSG, SMG8, IGFBP1, IBTK, ANKRD17, EAPP, MGST2, TRAM2, ID2, CTNNAL1, CDPF1, NNT, NEMF, SEC16A, TRIAP1, SESN1, AKIRIN1,
OXA1L, PSMG1, KRT10, BLVRA, NIPSNAP1, RPL36AL, IST1, SKIC2, CTSH, ZDHHC6, SPOP, YRDC, ASPSCR1, ITIH2, TAF11, REV3L, CAPN7, FBXO7, PROM1, ANP32B, CSTF3, JPT1, CCNA2, CLPX, ZCCHC8,
NPR2, GMDS, CHPT1, SUPT16H, SECISBP2L, MAPK1IP1L, LBR, RNF220, LYSET, EML4, AOPEP, DONSON, STX16, YME1L1, ATP1B1, EHBP1, CYP1A1, LUC7L3, COL9A3, MBIP, XPO1, SNAPC1, PRPF39, SEC31A, ANKRD10,
GRSF1, PIK3R4, YTHDF3, ACTG1, FAM53C, LYZ, TIMM9, RNMT, YTHDF1, NPLOC4, RFK, MARCHF7, CASC3, SCAND1, HPD, APOB, ENTR1, YTHDF2, FKBP3, USP8, ABCE1, PUM2, B4GAT1, HACD2, FAM8A1,
RSAD1, PMPCA, VIL1, APOA1, SEC24A, PEBP1, RPS27, MRPS2, DKK1, RBBP6, CHMP7, CCT3, NCOA3, SLC7A6, MCM3, ECD, PIEZO2, KIF5B, SSR1, PYCR1, ATMIN, COPB1, TOMM70, UBP1, SCAF8,
SEH1L, PPP2CA, ALDH18A1, FRS2, MED17, C5, SS18L1, VCP, RPS15A, MBNL3, ARID4A, TOR1AIP2, ACBD3, BCLAF1, YIF1A, LGR4, AFG3L2, CSE1L, RPS6KB1, OSBPL9, COCH, TBC1D4, LRPPRC, RPS26, TXLNA,
SPATA20, MTTP, GGNBP2, NEK9, CSK, COMMD3-BMI1, SCML1, TNFRSF10B, SLC25A13, DUS1L, KAT7, PCNA, GALE, SREK1, BNIP2, USP1, MRPL12, BAZ1A, ZC3H7A, SULT1A2, C1GALT1, GOLGA6L9, ANKRD40, GOLPH3, TBP,
HLF, RBM14-RBM4, KIF20A, IDE, MCUR1, ZMAT3, TMEM184C, RBM15, STX17, KIF14, PNN, FXN, EPRS1, TMEM185B, POLR2B, PLAC8, ATG9A, VDAC1, LARP4, ETNK1, ZNF518A, WAPL, RBM25, PIK3C2A, GPATCH8,
NUP43, LASP1, SMC5, LPGAT1, ALG8, PDLIM1, C4BPB, WDR43, MAPK6, SSUH2, ABCC2, MEMO1, ANP32E, SLC17A9, LOC128125822, B2M, UQCR10, NCK2, HDAC1, CCDC6, PRPSAP1, GAPVD1, SH3BP4, TPX2, ESF1,
BPTF, EMC8, BIRC2, CHKA, CEMIP2, UQCC1, CTSA, PPP6C, THUMPD1, MPZL1, TUBD1, PRDX1, MED13, RNF114, CNDP2, WASHC4, PRKAR1A, WDR33, FNBP4, TJP2, PCBD1, ASXL1, SIAH1, RBM39, LYRM1,
SEPHS2, VMP1, NPIPB5, TOP2A, EDF1, ORM2, RANBP9, HACD3, UQCRC2, ORC6, HMG20A, ATAD2B, PYGL, MARCKSL1, PSMD10, PRP4K, GCNT1, TM9SF3, HSPE1, MTPAP, SERBP1, TLE1, ENOPH1, SERINC1, SFPQ,
RPS27L, CCDC59, RANBP6, NCBP3, TFB1M, TIMM13, AIMP1, TXNDC5, LIN7C, IGF2R, RPS13, PM20D1, DENR, HNRNPK, ERLIN1, BCAS3, NUBPL, TGFBR2, KPNA2, AKR1D1, IKZF5, GAS2, PARP4, PLK1, BMP4,
G3BP2, EIF1AY, ZNF189, NIP7, SHCBP1, SERPINC1, ARL5A, VPS54, HNRNPH2, PAAF1, DEK, UBE4A, BST2, ATP7B, DMAC2L, CGGBP1, SCRN1, PHB1, HNRNPDL, PRPF4, CEBPZ, TLCD3A, WDR82, PSMD12, ADO,
CRLF1, ASDURF, TMX1, PARP1, CPSF6, CRYZ, ELOVL2, BICD2, SLC27A2, MPHOSPH10, RBM4, HSP90AA1, AKT1, ZC3H11B, CH25H, JMJD1C, TIA1, SEC61B, CEP76, CLTA, VCPKMT, ORM1, SMIM10L1, CHSY1, NOL8,
ABCF3, SRPK1, FCHSD2, TXNDC9, RPS27A, SAA4, ZBTB24, CDK6, NT5C2, SLC35F2, CAPNS1, TIGAR, BZW1, TEFM, URM1, USP6, ASH2L, SNF8, HNRNPR, FGB, SBNO1, SRSF2, USP7, DAAM1, PIPOX,
COX5A, SLC19A2, NCOA6, SECISBP2, CDK7, TSPYL1, EIF5B, MTO1, GCSH, DNMT3B, ZNF106, PPM1H, RTCB, MEX3C, CD164, POLA1, SAC3D1, FOXK2, UTP20, PRMT5, EIF4E, THOC2, APOC3, ISCU, PPIG,
SIAH2, MIS12, RTRAF, CMC2, ACIN1, EIF4B, TAF1D, DNAJC9, NAA35, RDH11, SACM1L, ARFGEF2, IPO7, FTL, UBB, SNX6, APOM, ATP1A4, RPL27A, GPC3, SLC22A3, FABP1, ARL6IP1, ADGRG6, FGG,
RANBP2, PALS1, CDK4, TSPAN8, LANCL1, PCMTD2, KRR1, SPTLC1, SUMF2, BLMH, SLC25A2, CTR9, KMT5B, SEC23IP, IDI1, KLF10, ARGLU1, TMEM135, SPAG9, RIOK2, RETREG3, RPN2, CYTH1, NCBP2, SLC16A6,
TUG1, SMCO4, MCM10, UCKL1, ACSS3, SPHK1, EIF4A3, XPOT, CCNJ, AMBP, IMPA2, POLG2, CNNM3, CAPRIN1, SORD, ATP5PD, FOXRED2, RCOR1, FLNA, CMPK1, REV1, HNRNPA2B1, TMED7, MAP3K4, CDKN1B,
DDX52, SLC43A1, SEMA4D, YWHAB, IPO4, LCAT, STAMBP, COX6B1, RPS29, ERBIN, ZNF146, CENPN, PGC, KDM5D, PDF, DHFR, BTAF1, PLAGL2, DBF4, ZDHHC7, REXO4, SCML2, AXIN1, SETD5, TRPC4AP,
PSMD3, OGFOD1, NRBF2, MAP2K3, LCMT2, RCOR3, UBC, ASF1A, SENP2, WDR12, GNA11, ATP6V1G1, IARS2, TRIB1, NUP62, RPL39, SNX5, CHD1, SUZ12, QPRT, SIGMAR1, CNPY2, PTCD3, WAC, LAMC1,
IL6ST, NT5C, ZBTB10, ZNF443, DHX29, PDZD8, ASAP1, TENT5A, MTIF2, SERINC5, DCTN5, ARL4A, SLC35H1, DDX3Y, PHB2, CDCA4, SCFD1, LRRC59, PPIP5K2, MTR, RBBP4, BTBD3, HSPA5, SET, RPRD2,
SERPIND1, SF3B1, ABCG5, MRPL19, ATP5MC1, LGALS3BP, TMEM267, TOR1AIP1, RPLP0, MPC1, ARID4B, UBE2E1, RAB4A, KIF23, ZNF761, RBM7, ZC3HAV1, WDR1, HSPA4L, NELFB, PUM1, UPF3B, CHUK, SPAST, SOAT2,
PPP2R2A, ZBTB35, SLC31A1, SUCO, DENND5A, U2SURP, NDUFB1, BAG2, SUSD6, HSPD1, FUBP3, HNRNPF, TSPYL4, MSX1, PIGG, DLGAP5, RPL30, SACS, CARMIL1, PSMB1, IGFBP4, ZNF266, TTC28, HNRNPD, RPL37,
RPS3A, GCNT3, EIF3J, THAP12, TMEM131L, COX15, TIPIN, FER, SHOC2, SLC25A46, F5, TOP2B, APEX1, CTSB, PHKB, RPL19, PTDSS1, SRSF3, SPTBN1, GRB2, MGA, EIF5, RPS10, RPS6KC1, TSNAX,
RPL41, RELN, DDX46, TFB2M, TOP1, HADHB, GALNT2, DCPH1, NUP153, RPS23, XPA, COASY, RPL32, PPID, NOL11, PSMA3, UTP3, SLC22A5, DVL3, VAT1, NAE1, MRPS7, NEDD8, RPL23A, DPH2,
HSD17B7, ATP6V0E2, NRIP1, C2CD5, MED23, RPL36, UQCRH, HMOX1, COLGALT1, PCMT1, SLC41A3, VAPA, PAICS, A1CF, UNKL, CPPED1, CD99, STAT3, OTUD3, EEIG1, CEP85, CNIH1, PROS1, JARID2, TBC1D1,
TOMM20, INTS13, MOAP1, TMEM87A, RPS18, RNF38, DDHD2, POLR3D, UBE2NL, CFI, TIMM10B, CNRIP1, SLC25A44, BRIX1, MAGED1, CLNS1A, MAK16, SKIC3, FGA, NUP54, GCFC2, UFM1, HMGCS1, IARS1, NOLC1,
TOMM6, HKDC1, COQ2, NUP210, CAND1, SERPINF1, IMPA1, AAR2, NFKBIA, HEATR3, ASCC1, UBE2G2, HAPSTR1, AP5M1, DNAJA1, DMXL1, NUP160, CBX3, NSMF, DOLPP1, CRTC3, EP300, CCT6A, ZNF318, NR0B2,
PRMT3, DNAJA2, KANSL1, CKAP2, ZNF672, SMPDL3A, CHCHD3, RPS19, DET1, PITPNB, FMR1, RPL36A, RBP4, MYC, PJA2, UBA3, CYP27A1, TRIM26, NDRG3, RPLP1, TASOR2, NPC1, NAA15, NME2, IL36G,
JADE1, SLC2A8, HADHA, DDX19A, OARD1, GLRX, XPC, CDKN3, PPP4R3A, ADNP, IDH1, KCTD3, CEP43, P4HB, ABCB6, ZMYND11, CDR2, RPS2, BRD3, RMI1, SOAT1, VEZF1, PFAS, TSTD2, TUBB4B,
RPL12, PNPO, ZNF281, ZBED1, TPT1, UBE3C, GALNT1, GALNT10, UTP18, PIP5K1B, SOBP, BCL7B, ZNF267, UPF2, CNOT2, ALDH9A1, PLCG1, PSMA6, GCH1, FBXW2, MKRN2, RPS17, LRBA, CLCN5, MRPL3,
CLOCK, RPL13A, MTUS1, CDKN2AIP, KDM3A, CHMP4B, LARS1, ASAP3, SLC35D2, IQGAP2, CPB2, ACY1, NUP98, REST, ITCH, AKAP10, SIRAL2, RPL9, HOMER1, STAM, PPIA, SLC35D1, RAB5IF, CAPZB, RETSAT,
RPL7, DYNLL1, RPL37A, GUF1, CRY1, KDM2A, DOLK, ATP5F1E, TGOLN2, ASXL2, SLC25A3, ASGR1, SLC39A6, RFX7, RHBG, GOLGA1, TESC, USF2, ECHS1, NINJ1, SLC39A14, HDDC2, TBCB, SRSF6, EEF1A1,
KIAA0232, UBA2, DDB2, TBX3, MTMR4, CHCHD7, HP1BP3, RALGAPB, NAP1L4, POLR1G, AEN, ZFYVE16, CBFB, S100PBP, ZNF587, CSTF1, F7, LOC128125814, RABGGTB, P3H1, PECR, RPS12, SLIRP, SCCPDH, GTF2H5,
PSMD7, ZNF24, KIF1B, TSPAN3, ELF2, INPP5F, COMMD3, ADH5, ID3, GTF2H2C, ABHD2, SMCHD1, DHRS11, LSG1, AGTPBP1, DCXR, CS, RPS4X, ZNF556, SERPINA7, GTF3C4, KDM3B, GTF2E1, HPS5, PLIN3,
LAMP2, TPR, LTN1, EIF1, ZNF512B, SCAF11, MED24, CHIC2, ZNF207, GOLGA3, COA3, MATN3, MCM9, ZFR, SRSF8, DPM1, POLR2D, CRK, STOM, SPDL1, CPVL, DHCR7, KIN, EXOC5, SIRT7,
POP5, PPP1CA, ENDOD1, KPNA3, MPHOSPH9, CEP170, SH3D19, CTPS1, PHOSPHO2-KLHL23, DHRS2, ZMPSTE24, PAK1IP1, HSD17B12, MRPL46, LAIR2, ISCA1, GOLGA8A, TBCCD1, FLVCR2, SMN2, HSDL2, STIL, CENPA, PDHA1, ANAPC1,
YAP1, PLIN2, NARS2, NPTN, UROS, COMMD1, RPL4, MRPL23, GPX2, APLP2, SERTAD2, POLR3F, VPS4A, ABCA5, NACC2, AGO2, APPL2, TERF2IP, SAR1B, LRRC20, KPNA4, PNPLA3, TRIM32, SLC25A36, TRIM37
